Organism: Homo sapiens
Source: Enrichr library LINCS L1000 Chem Pert
Set type: genes differentially expressed after treatment with a drug or compound
Resource: https://clue.io/

Up-regulated or higher (11):
ADGRE5, ARHGAP19, BRD3OS, CNOT6, EAF2, FZR1, ITGB1BP1, LSM14A, MARS1, RRP1B, SEC23A

Down-regulated or lower (11):
ANO1, ADGRB1, CHL1, CLDN7, HNF4A, COPZ2, ATP2B2, BAHD1, TMEM258, CALCB, GCAT

Set: CPC006 HCC515 24H-lde225 (nvp-lde225)-10.0
